Organism: Homo sapiens
Source: Harmonizome dataset Tahoe Therapeutics Tahoe 100M Perturbation Atlas
Set type: drug perturbation
Association: gene-drug perturbation associations by differential expression of gene following drug perturbation
Measurement: gene expression by RNA-seq

Increased expression (100):
- MYH9 (myosin heavy chain 9)
- PGK1 (phosphoglycerate kinase 1)
- HIF1A (hypoxia inducible factor 1 subunit alpha)
- HSPA5 (heat shock protein family A (Hsp70) member 5)
- FAM20C (FAM20C golgi associated secretory pathway kinase)
- HNRNPA2B1 (heterogeneous nuclear ribonucleoprotein A2/B1)
- DCBLD2 (discoidin, CUB and LCCL domain containing 2)
- STC1 (stanniocalcin 1)
- NAMPT (nicotinamide phosphoribosyltransferase)
- GBE1 (1,4-alpha-glucan branching enzyme 1)
- ANKRD11 (ankyrin repeat domain 11)
- ZNF292 (zinc finger protein 292)
- COL7A1 (collagen type VII alpha 1 chain)
- AHNAK (AHNAK nucleoprotein)
- DSCAM (DS cell adhesion molecule)
- PALM2AKAP2 (PALM2 and AKAP2 fusion)
- HSP90AB1 (heat shock protein 90 alpha family class B member 1)
- SDC4 (syndecan 4)
- KDM3A (lysine demethylase 3A)
- HNRNPU (heterogeneous nuclear ribonucleoprotein U)
- ASPH (aspartate beta-hydroxylase)
- CTNNB1 (catenin beta 1)
- OGT (O-linked N-acetylglucosamine (GlcNAc) transferase)
- THBS1 (thrombospondin 1)
- UBR5 (ubiquitin protein ligase E3 component n-recognin 5)
- HMGB2 (high mobility group box 2)
- DNAJC5 (DnaJ heat shock protein family (Hsp40) member C5)
- CENPF (centromere protein F)
- NAV2 (neuron navigator 2)
- MYL6 (myosin light chain 6)
- INSIG2 (insulin induced gene 2)
- RPL4 (ribosomal protein L4)
- PTPN14 (protein tyrosine phosphatase non-receptor type 14)
- PTMA (prothymosin alpha)
- PTK2 (protein tyrosine kinase 2)
- MKI67 (marker of proliferation Ki-67)
- HNRNPA3 (heterogeneous nuclear ribonucleoprotein A3)
- BHLHE40 (basic helix-loop-helix family member e40)
- AFAP1 (actin filament associated protein 1)
- ANLN (anillin, actin binding protein)
- EEF1A1 (eukaryotic translation elongation factor 1 alpha 1)
- APP (amyloid beta precursor protein)
- XPO1 (exportin 1)
- ZFAND3 (zinc finger AN1-type containing 3)
- SMAD3 (SMAD family member 3)
- NPAS2 (neuronal PAS domain protein 2)
- OGA (O-GlcNAcase)
- NCKAP1 (NCK associated protein 1)
- VEGFA (vascular endothelial growth factor A)
- PPP1R15A (protein phosphatase 1 regulatory subunit 15A)
- MAP4K4 (mitogen-activated protein kinase kinase kinase kinase 4)
- NPM1 (nucleophosmin 1)
- RAD21 (RAD21 cohesin complex component)
- MACF1 (microtubule actin crosslinking factor 1)
- SPRED1 (sprouty related EVH1 domain containing 1)
- HNRNPA1 (heterogeneous nuclear ribonucleoprotein A1)
- YWHAQ (tyrosine 3-monooxygenase/tryptophan 5-monooxygenase activation protein theta)
- FXR1 (FMR1 autosomal homolog 1)
- LRRFIP2 (LRR binding FLII interacting protein 2)
- ATP13A3 (ATPase 13A3)
- FLNB (filamin B)
- HNRNPH1 (heterogeneous nuclear ribonucleoprotein H1)
- GPCPD1 (glycerophosphocholine phosphodiesterase 1)
- WTAP (WT1 associated protein)
- SUCO (SUN domain containing ossification factor)
- QKI (QKI, KH domain containing RNA binding)
- FNDC3B (fibronectin type III domain containing 3B)
- SPTBN1 (spectrin beta, non-erythrocytic 1)
- CORO1C (coronin 1C)
- TPX2 (TPX2 microtubule nucleation factor)
- SUPT5H (SPT5 homolog, DSIF elongation factor subunit)
- YEATS2 (YEATS domain containing 2)
- EYA1 (EYA transcriptional coactivator and phosphatase 1)
- MORF4L1 (mortality factor 4 like 1)
- FMNL2 (formin like 2)
- CENPE (centromere protein E)
- SET (SET nuclear proto-oncogene)
- CDK19 (cyclin dependent kinase 19)
- TPM3 (tropomyosin 3)
- WWTR1 (WW domain containing transcription regulator 1)
- NRIP1 (nuclear receptor interacting protein 1)
- MCTP2 (multiple C2 and transmembrane domain containing 2)
- TOP2A (DNA topoisomerase II alpha)
- NAP1L1 (nucleosome assembly protein 1 like 1)
- CALM2 (calmodulin 2)
- SYNCRIP (synaptotagmin binding cytoplasmic RNA interacting protein)
- CKAP5 (cytoskeleton associated protein 5)
- TAF1 (TATA-box binding protein associated factor 1)
- KLF7 (KLF transcription factor 7)
- AFDN (afadin, adherens junction formation factor)
- TGM2 (transglutaminase 2)
- HUWE1 (HECT, UBA and WWE domain containing E3 ubiquitin protein ligase 1)
- TOP2B (DNA topoisomerase II beta)
- MAP2K1 (mitogen-activated protein kinase kinase 1)
- RAD23B (RAD23 nucleotide excision repair protein B)
- PCBP2 (poly(rC) binding protein 2)
- KMT2E (lysine methyltransferase 2E (inactive))
- NBAS (NBAS subunit of NRZ tethering complex)
- PPP2R2A (protein phosphatase 2 regulatory subunit Balpha)
- APOLD1 (apolipoprotein L domain containing 1)

Decreased expression (100):
- FN1 (fibronectin 1)
- VIM (vimentin)
- GAPDH (glyceraldehyde-3-phosphate dehydrogenase)
- FTL (ferritin light chain)
- NDRG1 (N-myc downstream regulated 1)
- SPARC (secreted protein acidic and cysteine rich)
- EGR1 (early growth response 1)
- B2M (beta-2-microglobulin)
- COL1A2 (collagen type I alpha 2 chain)
- TMSB10 (thymosin beta 10)
- HLA-B (major histocompatibility complex, class I, B)
- SERPINE1 (serpin family E member 1)
- RAB7A (RAB7A, member RAS oncogene family)
- PDIA3 (protein disulfide isomerase family A member 3)
- TGFBI (transforming growth factor beta induced)
- IGFBP3 (insulin like growth factor binding protein 3)
- CDH13 (cadherin 13)
- FTH1 (ferritin heavy chain 1)
- COL1A1 (collagen type I alpha 1 chain)
- IFI6 (interferon alpha inducible protein 6)
- ZFP36L1 (ZFP36 like 1 zinc finger CCCH-type)
- HLA-A (major histocompatibility complex, class I, A)
- PHLDA1 (pleckstrin homology like domain family A member 1)
- MARCKS (myristoylated alanine rich protein kinase C substrate)
- IFITM3 (interferon induced transmembrane protein 3)
- LOC102724023 (glutamine amidotransferase class 1 domain containing 3B)
- TIMP1 (TIMP metallopeptidase inhibitor 1)
- PPDPF (pancreatic progenitor cell differentiation and proliferation factor)
- ABL2 (ABL proto-oncogene 2, non-receptor tyrosine kinase)
- RABGEF1 (RAB guanine nucleotide exchange factor 1)
- TENT5A (terminal nucleotidyltransferase 5A)
- FOSB (FosB proto-oncogene, AP-1 transcription factor subunit)
- RPLP1 (ribosomal protein lateral stalk subunit P1)
- LOX (lysyl oxidase)
- CADM1 (cell adhesion molecule 1)
- MMP12 (matrix metallopeptidase 12)
- PFN1 (profilin 1)
- FOSL1 (FOS like 1, AP-1 transcription factor subunit)
- PABPC1 (poly(A) binding protein cytoplasmic 1)
- NRP1 (neuropilin 1)
- ARL4C (ARF like GTPase 4C)
- ITPR1 (inositol 1,4,5-trisphosphate receptor type 1)
- PLIN2 (perilipin 2)
- GLIS3 (GLIS family zinc finger 3)
- MT2A (metallothionein 2A)
- EML5 (EMAP like 5)
- ADNP (activity dependent neuroprotector homeobox)
- MAP1LC3B (microtubule associated protein 1 light chain 3 beta)
- ADM (adrenomedullin)
- RND3 (Rho family GTPase 3)
- FRMD4A (FERM domain containing 4A)
- ARIH1 (ariadne RBR E3 ubiquitin protein ligase 1)
- CD109 (CD109 molecule)
- IFI16 (interferon gamma inducible protein 16)
- MYO1E (myosin IE)
- EPAS1 (endothelial PAS domain protein 1)
- RNASEH2A (ribonuclease H2 subunit A)
- VDAC1 (voltage dependent anion channel 1)
- CYB5R3 (cytochrome b5 reductase 3)
- HMGA1 (high mobility group AT-hook 1)
- LGALS1 (galectin 1)
- ABCA1 (ATP binding cassette subfamily A member 1)
- JUN (Jun proto-oncogene, AP-1 transcription factor subunit)
- ANXA5 (annexin A5)
- LOXL2 (lysyl oxidase like 2)
- P4HB (prolyl 4-hydroxylase subunit beta)
- DLG1 (discs large MAGUK scaffold protein 1)
- HLA-C (major histocompatibility complex, class I, C)
- FOS (Fos proto-oncogene, AP-1 transcription factor subunit)
- MORF4L2 (mortality factor 4 like 2)
- SP100 (SP100 nuclear body protein)
- GNAS (GNAS complex locus)
- TIMP2 (TIMP metallopeptidase inhibitor 2)
- MEF2A (myocyte enhancer factor 2A)
- RPL35A (ribosomal protein L35a)
- LGALS3 (galectin 3)
- BTG1 (BTG anti-proliferation factor 1)
- ERRFI1 (ERBB receptor feedback inhibitor 1)
- ECE1 (endothelin converting enzyme 1)
- COLEC10 (collectin subfamily member 10)
- APCDD1L (APC down-regulated 1 like)
- LGALS3BP (galectin 3 binding protein)
- SQSTM1 (sequestosome 1)
- FBXO32 (F-box protein 32)
- FHIT (fragile histidine triad diadenosine triphosphatase)
- POTEF (POTE ankyrin domain family member F)
- BLZF1 (basic leucine zipper nuclear factor 1)
- MYADM (myeloid associated differentiation marker)
- CST3 (cystatin C)
- RPS19 (ribosomal protein S19)
- RALY (RALY heterogeneous nuclear ribonucleoprotein)
- IFIT3 (interferon induced protein with tetratricopeptide repeats 3)
- IFITM1 (interferon induced transmembrane protein 1)
- F3 (coagulation factor III, tissue factor)
- LOC112694756 (uncharaterized LOC112694756)
- INHBA (inhibin subunit beta A)
- SLIT2 (slit guidance ligand 2)
- CLMP (CXADR like cell adhesion molecule)
- SHISA5 (shisa family member 5)
- PPIB (peptidylprolyl isomerase B)

Gene set: Rimonabant (Hydrochloride)_RPMI-7951
Rimonabant (Hydrochloride) perturbation in RPMI-7951 cell line (Tahoe Therapeutics)
